Organism: Homo sapiens
Source: Harmonizome dataset LINCS L1000 CMAP CRISPR Knockout Consensus Signatures
Set type: gene perturbation
Association: gene-gene associations by differential expression of gene A following perturbation of gene B
Measurement: gene expression by L1000 assay

Increased expression (250):
RNF167 RPS4Y1 OLFM1 ARID4A AK4 RPA3 STOM EIF5A IDH2 PBX1 TFPI LAPTM5 NTS S100A9 RARRES1 CD300A CHP1 ITM2A CPVL FABP7 GPM6B CSRP3 CCNA2 HILPDA NRN1
POLE2 SPARC KDM5D PRMT1 SELENOP CDH2 LMO2 CETN2 NPY1R GINS1 CCK DIRAS3 SNCA BIRC5 MYBPC1 ELOVL2 MS4A4A PDE4B SORBS1 CLDN10 SLC5A6 PLP1 BAALC COPS4 PRIM1
RAD23B S100A7 NXT1 LTF IFT52 GTPBP8 GYPC FCER1A COMMD10 CDC42 DAZAP2 GATM B3GALNT1 ANXA6 LSM2 SUB1 GPX1 FBXO11 DLGAP5 LYVE1 ARL3 CYFIP1 MLF1 COQ2 MREG
AQP9 IFITM3 GGH LOX UQCRC2 RNASEH2A FGFR3 GPR37 DDX11 NDN SELENOT TSPYL5 HAT1 ACYP2 WFDC2 ITGB3BP NRGN CADPS2 RGS1 TMEM47 NUSAP1 HSD11B1 ARRB2 AQP4 CHRDL1
SPARCL1 MDH1 CCNG1 ALDH1A2 GUCY1B1 ZNF226 ERGIC3 ITGB3 EIF1AY SERPINB9 DCXR PTPRZ1 ASH2L NR1D2 SRC FCN1 PSRC1 OXSM HPF1 CNR1 KRT13 SLC22A4 AMD1 HOPX STEAP1
ASCL1 PPBP PI3 B3GNT1 SELL MSMO1 TNNT1 CHI3L2 SERPINA3 ALDH3A1 TFDP1 OIP5 PLAT NUCKS1 TCEAL9 SORD GEMIN2 ATG5 NUP37 PLPBP S100B FZD6 CDC42SE1 OXTR PJA2
CSPG5 GLUL ARPC5 GSTO1 CD59 S100A8 PRKD3 SRSF7 SPC25 OPHN1 PRKAG1 GPR183 DPYD SLC2A10 PITPNC1 MNDA ALDOC DUT SLC2A4RG ITGAE RCN2 KLHDC3 CCKBR TMEM38B TNC
PIPOX DOK5 ID4 BCHE KRCC1 EPAS1 CSTA AP1S2 BCL2A1 ZBTB38 RHOA IFRD2 CNOT8 SCD FHL1 NR2F2 FCGR3B SV2A SRGN RMND1 SPCS1 GINS2 ANP32A MSR1 LIG1
CAND1 WNT5A SAMSN1 HBB HLA-DRA TMEM231 ACAT2 MTHFD1 B3GNT2 LGMN UBE2NL ZBED8 RAB13 ALG5 SLC25A11 CHEK2 IFITM2 NME4 SLC25A12 TSPAN6 LPAR6 FBXO5 ACP3 RAD54B MAL
LIPT1 LY86 TMT1A HLA-DPA1 BBOX1 ELOVL6 RPS14P3 CFI POT1 UGP2 TREM1 TMED9 DHTKD1 PTGER3 GFAP TAL1 MRPL17 ATP5F1C CST3 RPP40 MAGEH1 FOXC1 ZNF184 TDP1 LGALS13

Decreased expression (248):
LSM5, HSPA1A, IFI27, MX1, SCGB1D2, AMIGO2, SPINK1, PLAAT3, TM4SF1, APOD, SCGB2A1, NT5E, JCHAIN, SFRP4, SLC38A1, SCGB2A2, CCN2, INHBA, CEACAM6, MAP7, GCNT3, SQSTM1, XIC, GNA11, PEG10,
TCF4, PLEKHM1, IPO13, AMDHD2, COMP, NFATC3, KRT14, ISG15, JAG1, LGALS4, ENAH, PARP12, GADD45A, ASNS, PLXND1, HMOX1, SPATA20, TIPARP, DPP4, DOCK9, CD55, ADO, IFIT3, NDRG1, MMP1,
RNF128, DDAH1, DYNLL1, TPSAB1, GGT1, LRRC15, PERP, NXN, KLK11, AEBP1, RRAGC, COL14A1, DKFZP586I1420, GATA6, CXCL14, TNS3, CTSD, SLC20A1, CTBP2, GEM, PRSS3, STK26, SUPV3L1, NEAT1, GRN,
CDH17, HEPH, GALC, COL11A1, IRS1, IFI6, PSMF1, TSPAN8, GNG11, AZGP1, SOCS1, IFIT1, TTC39A, EPB41L4B, TGFBI, PPFIA1, RFTN1, MICAL2, GBA1LP, COL16A1, TENT5A, IL32, ECM1, MFAP2, PTK2B,
MT1X, CLTB, GOLGA8H, MYO1B, DNAJB2, LIMCH1, COL17A1, SULT1C2, GAS6, NUPR1, C4BPA, PLAU, FN1, TACC2, RGS16, PLK2, AMOTL2, TTR, MUC5B, CXCL2, CA12, CADM1, IGFBP6, SPOCK1, POU2AF1,
CTSA, SLC36A1, SNAI2, ELN, APLP2, GREM1, PMP22, CTSZ, GARS1, GPRC5A, HSPB8, GLS, H2BC12, TXNRD1, SLC31A2, TFF3, AKAP8L, OSBPL10, CXCL10, MZB1, BMP2, H2BC5, UBE2L6, GGTLC1, NOTCH2NLA,
IRF7, TM4SF4, OLFM4, GAB2, AIM2, STIP1, CFTR, AZU1, PKP2, KLK10, IGF2R, DDX3X, CARD10, AP3D1, UPP1, KDM6A, SPAG9, SLC2A6, PON3, ACAN, CDH11, CXCL11, SWAP70, FMOD, SOX4,
MAGEA1, LAMB3, SERTAD2, ARHGEF18, TFPI2, CTSL, CDK5RAP3, TUFT1, NOTCH1, SOX9, NKX2-1, LBH, RELB, SAMD9, SKIC2, DSP, BGN, COL6A2, RBCK1, TENT4A, PLS3, TAX1BP3, PRELP, TXLNA, HSPA6,
DPYSL2, CLCN7, REC8, RABEP2, ARNT2, ASS1, MPRIP, LTBP4, PLPP2, MIR22HG, MYO10, CYP27B1, CHRNA3, AGR2, JMJD1C, TIMP2, RSAD2, ACTN4, MYOF, WARS1, TRIO, SNF8, CCN3, MALL, WDR13,
STX3, EPHA2, GSN, CMAHP, MVP, SMAD7, TYMP, ESR1, PAWR, RAP1GAP2, CREB3L2, DUSP7, LEF1, CHKA, COL10A1, HTRA1, TPM1, PXDC1, MID1, HSD17B2, IRF9, SLCO3A1, CUX1

Gene set: ADGRA2
adhesion G protein-coupled receptor A2.  (NCBI Entrez Gene Database, 25960)
Link: https://ncbi.nlm.nih.gov/gene/25960
